Gene list: methamphetamine 10836 mouse GSE30305 sample 2609
Species: Mus musculus
Database: Enrichr library Drug Perturbations from GEO
Study: GSE30305
Set type: genes differentially expressed after treatment with a drug or compound
Resource: http://www.ncbi.nlm.nih.gov/geo/

Up-regulated or higher (297):
0610040B10Rik, 1500009L16Rik, 2900060B14Rik, 4933411G06Rik, Acer2, Actb, Adam9, Adora2a, Agt, Alas2, Alcam, Aldh6a1, Amy1, Ankrd46, Ano2, Arhgap36, Arhgap45, Arnt2, Arpc2, Ass1, Atp5f1a, Atrnl1, Avp, AW551984, Bcas2,
Bhlhe22, Bkgd, Btbd10, C1ql2, Cadm1, Calm2, Calml4, Camp, Cartpt, Ccng2, Ccno, Cd83, Cdc123, Cdo1, Cfap144, Chat, Chchd7, Chic1, Chmp4b, Chmp5, Ciart, Clic6, Cox6c, Cpeb2, Crym,
Cryzl1, Ctss, Cyfip2, Cyp1a1, Ddt, Ddx3x, Ddx50, Depp1, Dgkk, Dlk1, Dnajb4, Dusp1, Dzank1, Ecel1, Efnb2, Eid1, Eif4b, Emc7, Etfrf1, Fam131a, Fndc9, Folr1, Fos, Foxa1, Foxg1,
Frmpd4, Gabra3, Gal, Gatad2b, Gbx2, Gclc, Gdi2, Gh, Ghitm, Gkn3, Gldn, Glra2, Gm2897, Gm4832, Gopc, Gpr83, Gpx3, Gramd4, Ngb, Gzmn, H2bc27, Hadhb, Haus1, Hbb-bs, Hbb-bt,
Hcrt, Hebp1, Hif3a, Higd1a, Hnrnpa0, Hprt1, Hrh3, Hsdl1, Hspe1, Idh2, Idi1, Ido1, Igsf1, Igsf8, Il22ra1, Inmt, Isca1, Isl1, Itih3, Jcad, Junb, Kcna5, Kl, Klhl13, Klhl2,
Klk8, Kpna3, Krt14, Kti12, Lamb3, Lce3f, Dld, Lhx8, Lin7c, Lmbr1l, Lrrc56, Lrrn2, Ltf, Magohb, Map2k1, Mctp1, Meg3, Morf4l1b, Mrpl39, Mrps15, mt-Co2, mt-Nd4l, Mxi1, Nap1l3, Nap1l5,
Ndrg4, Ndufa5, Ndufb4, Ndufb5, Ndufb9, Necab1, Nfu1, Nkx2-1, Nlgn1, Arc, Npm3, Npm3-ps1, Npy2r, Nsg1, Nts, Nudcd2, Olfm3, Olfml2b, Oprk1, Or5p61, Osbpl11, Otud6b, Otx2, Oxt, Paip2,
Pcmt1, Pcmtd2, Pcna, Pde10a, Pdyn, Pebp1, Penk, Pgam1, Pgrmc1, Phyhip, Pigt, Pim2, Pin4, Pkp2, Plin4, Pls3, Plxnc1, Pmch, Pmpcb, Ppp1cc, Ppp1r1b, Prl, Prmt8, Prr7, Prrc2a,
Psmd14, Psmd6, Ptges3, Ptpra, Pwp1, Ramac, Rasal1, Rchy1, Rem2, Resp18, Rgma, Rgs10, Rgs5, Rian, Rn18s, Rnf112, Rpl22l1, Rps12-ps24, Rps3a1, Rsad2, Rtn4, Rwdd2a, Rwdd4a, Sarnp, Sdhd,
Sec11c, Selenop, Sertm1, Sgk1, Slc10a4, Slc10a4-ps, Slc17a6, Slc35f1, Slc39a1, Slc39a10, Slc7a14, Slc8a2, Slirp, Snx1, Snx3, Xdh, Sostdc1, Sp4, Sparc, Sparcl1, Spink8, Spint1, Sptssa, Srp72, St13,
Stk32b, Stk32c, Sult1a1, Sytl4, Tac1, Tac2, Tatdn2, Tbc1d20, Tbc1d8, Me1, Tfb1m, Tgfb2, Tigd2, Tmeff1, Tmem158, Tmem184c, Tmem203, Tmie, Tomm70a, Tppp, Trim37, Trmt6, Trrap, Tshb, Tsr3,
Ttc33, Ttr, Tuba1a, Txn1, Tzmp1, Ube2j1, Unc5b, Utp15, Vapa, Vapb, Vat1, Vat1l, Vps26b, Wasf3, Wdr6, Wfdc2, Wfs1, Xlr4a, Ywhae, Zcchc12, Zfp607a, Zfp941

Down-regulated or lower (303):
2900017F05Rik, 4732423E21Rik, 4930426D05Rik, 5330403D14Rik, 6430571L13Rik, 9130024F11Rik, 9330159N05Rik, 9330162L04Rik, Abi3bp, Ackr5, Acta2, Adamts19, Adamts2, Adcy8, Adcyap1, Aebp1, AI846148, Akr1c18, Aldh1a2, Anpep, Aox3, Apba3, Aqp1, Arhgap33, Asb2,
Asgr1, Atf5, Atp1a2, Atp1b1, Atp1b2, Bfsp2, Bgn, Bicc1, Bmal1, Bmp3, Bmp6, C2, C330006P03Rik, Cacng5, Calb2, Casp1, Catsperz, Cav1, Cbln1, Cckbr, Ccn2, Ccn4, Cd74, Cd93, Cdadc1,
Cdh1, Cdhr1, Cdk2ap2, Cdkn1a, Chst8, Cldn5, Cnih3, Col1a2, Col23a1, Col24a1, Col4a1, Col5a1, Cort, Cpne4, Cpne6, Cpne9, Crhbp, Crtac1, Csdc2, Ctrb1, Ctsh, Cyp1b1, Cyp2s1, D4Ertd681e, Dalrd3,
Dcn, Dkkl1, Dlgap1, Dlx1, Dlx2, Dlx6, Dnah11, Doc2g, Dusp7, Dync1i1, Edn1, Egr1, Emp3, Enpp6, Eomes, Nbl1, Erdr1x, Etv5, Ext1, Fabp7, Fam180a, Fbln1, Fcgrt, Fezf2, Fgfbp1,
Fmod, Foxc1, Foxc2, Foxq1, Frmd7, Frzb, Fstl4, Fxyd5, Galnt9, Gcnt1, Gfap, Gjb2, Glul, Gm525, Gng4, Golga7b, Gpsm1, Gstm2, Gucy2g, H2-Aa, H2-Ab1, H2-Eb1, Hhatl, Homer2, Hs3st1,
Hs3st2, Hs3st3a1, Hspa5, Hspb3, Hspg2, Hycc1, Ifi27l2a, Igf2, Igfbp2, Igfbp5, Igfn1, Igsf3, Inhba, Insyn2b, Ipcef1, Iqsec3, Islr, Itga10, Itgb4, Itih2, Josd2, Kank3, Kcnb1, Kcnc4, Kdelr3,
Klhl30, Klhl40, Klk6, Lbhd2, Lcat, Lcn2, Lgr5, LHFP, Lhfpl2, Lingo1, Tbx1, Ly6g6e, Map3k1, Mapk11, Ebf3, Medag, Mgp, Mindy2, Mir181a-1hg, Mlip, Mmrn2, Mrgprf, Ms4a15, Msantd5f6, mt-Nd5,
mt-Nd6, Myl4, Neat1, Necab3, Neurod2, Nmb, Nppa, Nptx2, Nr4a2, Nrip3, Nrn1, Ntn5, Ntng1, Nupr1, Nwd2, Ogn, Olfm1, Omp, Or6c74, Otop2, Pan3, Pcbp3, Pcdh20, Pcolce, Pcp2,
Pcp4, Pcp4l1, Pdzrn3, Phf10, Phyhipl, Pisd-ps3, Pak1, Pla2g7, Plekha2, Plekhd1, Ppm1e, Prelp, Prkcd, Ptgds, Ptgis, Pth2, Ptpn1, Ptprv, Ranbp3l, Rapgefl1, Rasgef1c, Rasl11b, Rep15, Rhbdf1, Cck,
Rpl7a, Rprm, Rras2, Rspo3, S100a10, S100a11, S100a5, Sall1, Sall3, Samd9l, Scgn, Scube1, Sdf2l1, Septin9, Serping1, Serpinh1, Serpini1, Spp1, Sidt1, Slc12a4, Slc13a3, Slc13a4, Slc17a7, Slc22a6, Slc22a8,
Slc30a3, Slc38a5, Slc3a2, Slc45a3, Slc47a1, Slc6a12, Slc6a13, Slc6a3, Slc6a7, Slpi, Socs3, Sowahb, Sox18, Sp7, Sp8, Sphk1, Srpk3, St8sia5, Stac2, Stard8, Stoml3, Stx1a, Supt16, Tbx21, Tcap,
Th, Thbd, Thbs2, Timp1, Tmem108, Tnnc1, Tnnt1, Tpt1, Trbv13-2, Trh, Trim54, Tshz1, Tspan13, Tuba8, Tubb6, Uaca, Ush1g, Vash2, Vip, Vmn1r213, Vtn, Vwf, Vxn, Wipf2, Wnt10a,
Wnt6, Zfp319, Zyx
